Set: CPC019 HA1E 6H-BRD-K10649245-10.0
Species: Homo sapiens
Database: Enrichr library LINCS L1000 Chem Pert
Set type: genes differentially expressed after treatment with a drug or compound
Resource: https://clue.io/

Up-regulated or higher (57):
AAK1 ADK AGL ALG12 ALPK1 BHMT2 BICD2 BIN3-IT1 BMAL1 BMP10 C1orf35 CACNB2 CAD CCHCR1 CD4 CEND1 CEP57 COCH COLGALT2 CPN2 CRADD CRAT CREBL2 CTTN DCAF6
DKFZP434A062 DNAI2 ECD EDA EI24 EPHA3 ESR1 FAM120A FASTKD5 GJB3 GPD2 GYS1 HNRNPH2 HTR3A HUS1 IPO7 ITCH ITGB1BP1 LAMB4 LDLRAP1 MTHFD2 NALF2 NAXD NOP14-AS1 NOTCH1
NOX1 NSUN6 NUDT21 PLEKHH3 PRAMEF11 PTPRC XK

Down-regulated or lower (14):
ABCG1, ANGPT2, DDR1, DNAJC9, ECE2, FKBP4, GAA, GAPVD1, GTF2E2, HRC, MOK, MYO1F, NCKAP1, NIPSNAP1
